Organism: Homo sapiens
Source: Harmonizome dataset LINCS L1000 CMAP CRISPR Knockout Consensus Signatures
Set type: gene perturbation
Association: gene-gene associations by differential expression of gene A following perturbation of gene B
Measurement: gene expression by L1000 assay

Increased expression (249):
SSBP2, CXCL14, TXLNA, TSPAN8, TM4SF1, NFATC3, KRT14, TUBB2B, ADO, CLTB, S100A2, SLPI, LYPD1, LAMB3, PEG10, AQP3, PLK1, KRT17, TUBA4A, L1CAM, KRT16, TMEM45A, MT2A, ALB, PDGFC,
SPINK1, MX2, MYH11, SLC7A1, ITPRID2, SOBP, PFKP, MX1, OSBPL3, C7, MATN2, TYRP1, AHNAK2, MARCKSL1, UBE2E3, ACTA2, FLRT3, HMGCS1, NCOR2, NSG1, SERPINB5, EPHA2, TNS3, AOPEP, TIMM17B,
HOXC6, PRKCA, IGSF3, SMC1A, HDAC1, KLK10, MAD1L1, OSBPL9, MGLL, LARP1, MAGEA12, PRAME, DUSP7, DKK3, DACH1, FBP1, DEFB1, QPRT, SKIC2, UBR4, DHCR24, GAS2, MAGEA3, HAL, PSMD4,
CTDSP1, BCAR3, SLIT2, SLC75A1, TWIST1, PIK3CD, LIMCH1, TGFBI, LORICRIN, INHBB, HOXC10, MT1H, GNG5, HOMER1, DNAJB2, ALDOA, PKD1P1, GNAS, ACSL4, CALML3, TGFA, TACC3, BGN, NPTX2, ID1,
LGALS4, COL6A3, KLC1, IFI44, EMP1, GAREM1, HAMP, NAV2, COL16A1, FDPS, ATIC, CYFIP2, VNN1, SEMA3C, COLEC11, S100P, AACS, GPI, YY1AP1, OSBPL10, F5, PDZD2, PRKD2, SDC4, FGFR1,
XIC, DSG1, OGDHL, SPRR1A, ALDOB, NID1, AURKB, HYAL1, IRAK1, HOXB6, KRT6B, SPRR1B, TBCB, MT1HL1, LAMA2, NBEAL2, S100A11, VPS72, CLIC5, KIF13B, RNASET2, CPS1, KRT6A, EGR2, PHLDA1,
MSLN, SCAMP3, PKP4, SHCBP1, COL14A1, KLK11, TLR4, NELL2, BICC1, PLXNA1, KCTD12, PLEC, NDE1, HNRNPU, SP110, ADAR, PIEZO1, CSK, SEPTIN2, CTSC, CALML5, MAEA, GPR137B, AKR1D1, ADGRG2,
FLNA, SCRIB, MMP7, KLK7, CRP, PRRC2C, AKR1B10, DCLK1, GMDS, ABCC3, TPP1, MUC5B, GPC3, IGF2BP3, CYTL1, IFI44L, FZD10, RRP12, HAO2, RALB, SERTAD2, LAMP1, MAGEA11, SLC6A14, UCP2,
NCALD, NUDC, AKR1C2, CTSA, CHRNA3, ETS2, DSC2, IGF1R, LAMC2, PRPF3, DBN1, LAMP5, BST2, TRIM29, MXRA5, ITGBL1, TNIP1, LMNA, MAGEA1, SRPX, SYNM, SOX9, FLRT2, DNMBP, PER3,
CCT5, CTAG2, MMP1, HMOX1, CDA, DMD, SFTPA2, WNT5B, ZFHX4, VAPA, PELI1, GMPPA, SYNPO, SEC24C, FAM50A, VDAC2, LDHA, MOXD1, ZNF185, PEX2, SPRR2B, GAB2, SIX1, CCN2

Decreased expression (250):
METRN MAP7 LTF SLC5A6 TMEM158 CHAC1 GLUL LXN PLAAT4 C1orf54 CLU CKS2 PLOD2 MYB SELENBP1 SOD2 RAD23B RARRES1 CAPG ATP6V1D TPD52L1 SPARCL1 NUDT9 OAT EIF1AY
AMACR FIS1 NME4 SLC6A8 MMP12 CLDN7 GPX1 TENT5C PENK PTPRD SLC2A5 PARM1 GJA1 SLC1A3 RPS4Y1 ZBTB38 CHI3L1 CPM ZBTB18 STOM HPGDS COG5 RND3 KRT19 APOC1
SAT1 TIMM22 GTPBP8 AZGP1 PCLAF CDH1 CCL5 CD177 ABCG2 MMP9 GZMA IDO1 EFHD1 LITAF CCNB1IP1 BSG HIRA HILPDA RASGRP1 HSPB1 HBD KDM5D CD69 ALDH1A1 GALNT12
LRIG1 HCP5 KLRK1 SIAH2 H2AX SELENOT ISCA1 CA12 LYN RNASE6 KRCC1 ZSCAN18 ZNF264 PSMB9 RMND1 ALAS2 BASP1 PAGE4 CST7 SLC26A2 GUCY1A1 SH3YL1 SLC15A2 TGIF1 AGT
AHSP PROM1 CD2 GALNT7 SFRP4 CLIC2 GPM6B RHOB CREM ANXA1 QRSL1 CAV1 EFNB2 CNN3 MYL6B NDRG2 SPON2 GRB7 SLC16A1 ATG5 CA2 TBC1D9 NRCAM CSRP3 ITGAE
TRMT2B TNFAIP6 CD8A BPGM CHKB GZMK CLCA4 TMEM87A AKAP7 CD200 ESRP1 GALNT1 YPEL5 LPAR1 ZNF91 AMD1 VWA5A COBL BCL11A PIN1 CXCL10 ABHD17B ADAM9 TSPAN13 REG3A
SPINK2 CDC20 CXCL9 PSMA3 XPO7 TNNT1 NUP37 DNAJB9 ELP5 TMEM14B RESF1 TNFAIP3 IFNGR1 CXCL13 ATP8B4 CD300A GLIPR1 CENPU MERTK ABCC4 TSPAN6 KLF1 TLK2 RNF125 OVGP1
SCD FABP7 MGST3 S100A9 CAMK2N1 PEX7 NDUFA7 TARP HDDC2 ENPP2 NKG7 PRR5 TMOD1 SLC4A4 RNF146 DDX3Y CHI3L2 VAV3 SPINT2 RAB27A TOMM22 IRF6 MREG PCK1 SERPINB9
ASRGL1 PBX1 SRC SMURF2 ADAMDEC1 EIF5 PKIG BBOF1 AK1 TFEC DUSP5 GPA33 MAGEH1 HSPB6 TST AQP1 GCLC IFITM1 PDAP1 ITGA7 ZNF124 LRRC17 GDE1 GCNT1 CDK14
CA4 TMSB15A MAP3K5 CDH3 OLFM4 DHRS3 TMCC2 SERPINF1 C1QTNF3 ALOX5AP CLCN3 FZD1 PRKCQ DENND2D ARL6IP5 ZNF277 PDE8B TSPAN31 GFAP PDP1 TPST2 BCL2A1 ACOT13 RSL24D1 DIXDC1

Gene set: CD163
CD163 molecule. The protein encoded by this gene is a member of the scavenger receptor cysteine-rich (SRCR) superfamily, and is exclusively expressed in monocytes and macrophages. It functions as an acute phase-regulated receptor involved in the clearance and endocytosis of hemoglobin/haptoglobin complexes by macrophages, and may thereby protect tissues from free hemoglobin-mediated oxidative damage. This protein may also function as an innate immune sensor for bacteria and inducer of local inflammation. Alternatively spliced transcript variants encoding different isoforms have been described for this gene. [provided by RefSeq, Aug 2011] (NCBI Entrez Gene Database, 9332)
Link: https://ncbi.nlm.nih.gov/gene/9332
